CPC004 PC3 24H-epirubicin hydrochloride-10.0
Homo sapiens, Enrichr library LINCS L1000 Chem Pert

Set type: genes differentially expressed after treatment with a drug or compound
Resource: https://clue.io/

Up-regulated or higher (188):
PIP4K2A, TCF12, NPEPL1, LONP2, ALDH1A3, TBC1D1, SRCAP, MLEC, FERMT2, OCEL1, CPA2, JMJD7, COCH, NUDT2, LHCGR, RREB1, COX7C, SPICE1, HUNK, NR4A3, ITPK1, ARHGAP22, NABP2, RPA1, KDM4A,
PIN1P1, ZNHIT3, NRIP3, MIS18A, IDH3G, IL12A, WNT7A, APOE, NOX4, NOX5, LOC100170939, KCND3, GYG2, PDGFRA, REEP4, C2orf68, ITPR1, KCTD14, PNLIPRP2, IFNA16, CAPN9, MEIS3P1, APMAP, GSAP, DTX2,
RPAP1, XK, ACKR1, COPS7B, LAPTM5, NPTN, AP1S1, FOXM1, PLCE1, TCP11L1, ICAM2, POU3F2, ZBTB24, COPS8, NEU2, KIAA0319, PATJ, ADGRG1, ULK2, RENBP, AGER, CLCN4, LOX, ITGA2, TGM2,
PGGT1B, LDLRAP1, CPD, FLJ42627, IL16, OGT, OAT, TJAP1, CHML, KCNA3, TM4SF1, LGR5, AKAP13, CLCNKB, WSB2, LOC145678, KCNJ1, PTN, PRR16, HAVCR1, TCF3, IER3, ATP2B3, SIGLEC8, KCNJ12,
ARHGAP19, MTMR7, ERBIN, IBTK, NRXN3, PDLIM4, IFNA14, NBR1, RETSAT, MT1G, DTNA, KLK13, CEP76, NPY, HUS1, PRKCI, TDRD3, CALU, TNK2, WFDC8, TALDO1, NPHP4, FAM234B, NCR3, NPTX1,
KHDRBS2, KRT5, KCNA2, ITIH4, CASP1, TRPM3, IL22RA1, ITGA2B, TG, DKFZP434A062, ZNF365, HBB, NPAS1, ATP2B1, PEG3, CAST, PPFIBP2, JUN, EPHX2, MPP3, NFKBIB, ENPP1, MAP2K2, KHDRBS1, PTPRJ,
RBM42, MAB21L1, PTMA, NRXN2, PKLR, PRDM5, PIGF, BTN2A2, ISG20L2, PRPSAP2, DYNC1LI2, DICER1, TM9SF1, MLNR, ADARB1, NUBP2, PPIA, PPAN, HIC2, PRAMEF11, PRR14, CSAD, DPT, SEC63, TANC2,
IL17RC, INO80B, NR4A1, MSX1, IFNW1, NOS2, MYCBP2, PAX4, KAZALD1, F3, WDR59, PRDM9, ALOX5AP

Down-regulated or lower (144):
- ABCA2 (ATP binding cassette subfamily A member 2)
- ACACA (acetyl-CoA carboxylase alpha)
- ADAM28 (ADAM metallopeptidase domain 28)
- ADAMTS2 (ADAM metallopeptidase with thrombospondin type 1 motif 2)
- ADCY2 (adenylate cyclase 2)
- ADGRB3 (adhesion G protein-coupled receptor B3)
- AFM (afamin)
- AHNAK (AHNAK nucleoprotein)
- AKR1C1 (aldo-keto reductase family 1 member C1)
- AKT3 (AKT serine/threonine kinase 3)
- AMACR (alpha-methylacyl-CoA racemase)
- ANKRD55 (ankyrin repeat domain 55)
- AP1M2 (adaptor related protein complex 1 subunit mu 2)
- APOC4 (apolipoprotein C4)
- AQP1 (aquaporin 1 (Colton blood group))
- ARHGAP25 (Rho GTPase activating protein 25)
- ARID4B (AT-rich interaction domain 4B)
- ARID5B (AT-rich interaction domain 5B)
- ARIH2 (ariadne RBR E3 ubiquitin protein ligase 2)
- ARMCX6 (armadillo repeat containing X-linked 6)
- ASGR2 (asialoglycoprotein receptor 2)
- ATP6V1D (ATPase H+ transporting V1 subunit D)
- ATPAF2 (ATP synthase mitochondrial F1 complex assembly factor 2)
- ATXN7L1 (ataxin 7 like 1)
- AURKA (aurora kinase A)
- BABAM2 (BRISC and BRCA1 A complex member 2)
- BBS4 (Bardet-Biedl syndrome 4)
- BCAT1 (branched chain amino acid transaminase 1)
- BECN1 (beclin 1)
- BFAR (bifunctional apoptosis regulator)
- BGN (biglycan)
- BHLHE40 (basic helix-loop-helix family member e40)
- BIN3-IT1 (BIN3 intronic transcript 1)
- BMP7 (bone morphogenetic protein 7)
- BRCA2 (BRCA2 DNA repair associated)
- BRD4 (bromodomain containing 4)
- BTC (betacellulin)
- BTG3 (BTG anti-proliferation factor 3)
- C2CD2 (C2 calcium dependent domain containing 2)
- C9 (complement C9)
- CACNB1 (calcium voltage-gated channel auxiliary subunit beta 1)
- CAMK1G (calcium/calmodulin dependent protein kinase IG)
- CANX (calnexin)
- CARMIL1 (capping protein regulator and myosin 1 linker 1)
- CASP3 (caspase 3)
- CCHCR1 (coiled-coil alpha-helical rod protein 1)
- CCL5 (C-C motif chemokine ligand 5)
- CCR9 (C-C motif chemokine receptor 9)
- CCT8L2 (chaperonin containing TCP1 subunit 8 like 2)
- CD59 (CD59 molecule (CD59 blood group))
- CD84 (CD84 molecule)
- CEACAM5 (CEA cell adhesion molecule 5)
- CEP83 (centrosomal protein 83)
- CFLAR (CASP8 and FADD like apoptosis regulator)
- CHI3L1 (chitinase 3 like 1)
- CLDN7 (claudin 7)
- CLEC4M (C-type lectin domain family 4 member M)
- CNOT4 (CCR4-NOT transcription complex subunit 4)
- CNTLN (centlein)
- COASY (Coenzyme A synthase)
- COL8A1 (collagen type VIII alpha 1 chain)
- COPS7A (COP9 signalosome subunit 7A)
- CPSF1 (cleavage and polyadenylation specific factor 1)
- CYP20A1 (cytochrome P450 family 20 subfamily A member 1)
- CYTL1 (cytokine like 1)
- DAXX (death domain associated protein)
- DDX19A (DEAD-box helicase 19A)
- DEGS1 (delta 4-desaturase, sphingolipid 1)
- DERA (deoxyribose-phosphate aldolase)
- DHRS2 (dehydrogenase/reductase 2)
- DIAPH1 (diaphanous related formin 1)
- DMAC2 (distal membrane arm assembly component 2)
- DNAH3 (dynein axonemal heavy chain 3)
- DNAI2 (dynein axonemal intermediate chain 2)
- DNAJC4 (DnaJ heat shock protein family (Hsp40) member C4)
- DNASE1L1 (deoxyribonuclease 1 like 1)
- DOC2B (double C2 domain beta)
- DUS2 (dihydrouridine synthase 2)
- DYNC2LI1 (dynein cytoplasmic 2 light intermediate chain 1)
- EEF1D (eukaryotic translation elongation factor 1 delta)
- EHMT1 (euchromatic histone lysine methyltransferase 1)
- ELF5 (E74 like ETS transcription factor 5)
- EML3 (EMAP like 3)
- ESRRA (estrogen related receptor alpha)
- ESS2 (ess-2 spliceosome associated protein)
- FBXW7 (F-box and WD repeat domain containing 7)
- FDFT1 (farnesyl-diphosphate farnesyltransferase 1)
- FGF20 (fibroblast growth factor 20)
- FGFR2 (fibroblast growth factor receptor 2)
- FKBP8 (FKBP prolyl isomerase 8)
- FZD1 (frizzled class receptor 1)
- GABRA4 (gamma-aminobutyric acid type A receptor subunit alpha4)
- GBX2 (gastrulation brain homeobox 2)
- GFER (growth factor, augmenter of liver regeneration)
- GGCX (gamma-glutamyl carboxylase)
- GNG11 (G protein subunit gamma 11)
- GNPDA1 (glucosamine-6-phosphate deaminase 1)
- GOLGA7 (golgin A7)
- GRIN2C (glutamate ionotropic receptor NMDA type subunit 2C)
- H2BC5 (H2B clustered histone 5)
- HAND2 (heart and neural crest derivatives expressed 2)
- HCG4 (HLA complex group 4)
- HCN2 (hyperpolarization activated cyclic nucleotide gated potassium and sodium channel 2)
- HDGFL3 (HDGF like 3)
- HEBP1 (heme binding protein 1)
- HEG1 (heart development protein with EGF like domains 1)
- HIKESHI (heat shock protein nuclear import factor hikeshi)
- HLTF (helicase like transcription factor)
- HMG20B (high mobility group 20B)
- HPRT1 (hypoxanthine phosphoribosyltransferase 1)
- IARS2 (isoleucyl-tRNA synthetase 2, mitochondrial)
- ICAM1 (intercellular adhesion molecule 1)
- IFNA2 (interferon alpha 2)
- IQGAP1 (IQ motif containing GTPase activating protein 1)
- JMJD6 (jumonji domain containing 6, arginine demethylase and lysine hydroxylase)
- KIF14 (kinesin family member 14)
- LYRM1 (LYR motif containing 1)
- MYL9 (myosin light chain 9)
- NGRN (neugrin, neurite outgrowth associated)
- NRAS (NRAS proto-oncogene, GTPase)
- PAK6 (p21 (RAC1) activated kinase 6)
- PARP1 (poly(ADP-ribose) polymerase 1)
- PCM1 (pericentriolar material 1)
- PRR7 (proline rich 7, synaptic)
- PSMD2 (proteasome 26S subunit ubiquitin receptor, non-ATPase 2)
- PSME2 (proteasome activator subunit 2)
- PSPH (phosphoserine phosphatase)
- PVRIG (PVR related immunoglobulin domain containing)
- RAB27A (RAB27A, member RAS oncogene family)
- RAC2 (Rac family small GTPase 2)
- RXYLT1 (ribitol xylosyltransferase 1)
- SGCB (sarcoglycan beta)
- SH3BP5 (SH3 domain binding protein 5)
- SLC25A14 (solute carrier family 25 member 14)
- SQOR (sulfide quinone oxidoreductase)
- STAT3 (signal transducer and activator of transcription 3)
- STAT5B (signal transducer and activator of transcription 5B)
- TCERG1 (transcription elongation regulator 1)
- TFDP1 (transcription factor Dp-1)
- TMCO1 (transmembrane and coiled-coil domains 1)
- TXNL4B (thioredoxin like 4B)
- UTP25 (UTP25 small subunit processome component)
- ZNF451 (zinc finger protein 451)
- ZNF586 (zinc finger protein 586)
